# miR-124_OE_GDS2657_771_human_HepG2 cells

Organism: Homo sapiens
Source: Harmonizome dataset GEO Signatures of Differentially Expressed Genes for Gene Perturbations
Set type: gene perturbation
Association: gene-gene associations by differential expression of gene A following perturbation of gene B
Measurement: gene expression by microarray

Increased expression (279):
ABHD3, ACAA2, ACAD10, ACSL1, ADARB2, ADI1, AGO4, AIF1L, AKT1S1, ALPI, AMMECR1, ANGPTL1, ANKRD13C, ANXA5, ANXA7, APEX2, APOO, ARFGAP1, ARFIP1, ARHGAP18, ARHGDIA, ARL8B, ARMCX3, ARX, ASF1B,
ATAD3C, ATP6V0C, ATP6V0E1, AVPR2, BCL2A1, BDNF-AS, BEGAIN, BHLHE40, BLMH, C10orf55, C2CD2, CA9, CASP7, CBFB, CCDC117, CD164, CDK2, CDK4, CDK8, CDX4, CEBPA, CENPQ, CERS2, CFL2, CLDN11,
CLEC4M, CNN3, COBLL1, CPLX1, CPLX2, CRYBG3, CTDNEP1, CTDSP1, CYP24A1, CYP2A13, DAP, DDIT4, DEPDC1B, DIS3L, DLL4, DMRT3, DNMT3B, DOK3, DRD2, DTWD1, DUSP10, DYNLT3, EAF1, EBF4, EEA1,
ELK3, ELL2, ELOVL1, EMC1, ENDOV, ENTPD7, ERI1, ETV4, F11R, FAM177A1, FAM178B, FBLL1, FBXL20, FBXO30, FERMT2, FGFR3, FOXN4, FOXQ1, FREM2, FRS2, GAA, GABRE, GALNT4, GAS2L1, GCH1,
GCSAML-AS1, GDPD5, GLTP, GMCL1, GNA13, GPAT3, GPR22, GRIN2B, GXYLT1, H4C9, HACD1, HAMP, HBP1, HDGFL3, HEATR5A, HGFAC, HGS, HGSNAT, HINT3, HIRA, HMGCS1, HYAL3, ID1, ID3, IGF2R,
IL18, IL20RA, IL4I1, IL6R, IMPG2, IQGAP1, ITGA6, JAG1, KBTBD3, KDM1B, KHNYN, KLF4, LAMC1, LINC00526, LINC00598, LITAF, LMTK2, LOC100131262, LOC100506016, LOC100507513, LOC101928222, LOC286071, LRRC58, LRRIQ1, LYRM1,
LYSMD3, MAGT1, MAPK1, MAPKAPK2, MGAT4B, MIGA1, MKI67, MORC4, MOV10, MTA1, MTMR6, MX1, NBN, NCF2, NDUFB4, NET1, NHLRC3, NUCB1, NUDT19, NUDT4, OCR1, ODF2L, OR51A1P, OSGIN1, OTUD6B,
OXSR1, P2RX3, PAPSS2, PEA15, PEDS1, PHTF1, PLEC, PLIN3, PLOD2, PLS3, POLR3G, PPM1F, PPTC7, PRRC1, PRRT3, PSPC1, PTGES, PTGFRN, PTPN12, RAD52, RAI14, RAP1B, RASD2, RAVER1, RBM24,
RBM47, RLIM, RNF11, RNF115, RNF128, RNF166, RPIA, RPS4Y1, RRAS2, RRBP1, RWDD4, SCAMP2, SDE2, SEC61A1, SELENOM, SELENOP, SEPTIN10, SERGEF, SERTAD3, SGSM1, SHMT2, SLBP, SLC16A1, SLC17A5, SLC17A9,
SLC18A1, SLC31A1, SLC38A10, SLC40A1, SLC41A2, SLC4A10, SLC50A1, SLC6A5, SLX9, SMAGP, SMPDL3A, SNORD104, SNX9, SPATA24, SPATA31E1, SPHK1, SPRTN, SPRY2, SUCLG2, SURF4, SYNC, SYPL1, TAB2, TAGAP, TBC1D14,
TCEAL2, TCOF1, TEX264, TGFBR3, TMC7, TMEM45A, TMEM87B, TMIGD2, TNIP2, TNS1, TPD52L2, TTC39B, TTC8, TUBB6, UAP1L1, UIMC1, UQCRC2, VAMP3, VANGL1, VAT1, WSB2, YTHDF1, ZFAND3, ZFP36L2, ZFP62,
ZNF114, ZNF267, ZNF462, ZNF561

Decreased expression (191):
ACTA1, AFG1L, AHSP, ANKRD13C-DT, ANKRD46, APPBP2, ARHGAP6, ARHGEF18, ARL6, ARRDC4, ATRIP, BRWD1, C1QTNF1, CATR1, CAVIN2, CCDC25, CCL24, CCN2, CCSER2, CD1A, CD44, CHADL, CHP2, CHRNB4, CLTA,
CNKSR3, COMMD8, COQ4, CTBP1-DT, CUTC, D2HGDH, DKFZP547L112, DKK2, DKK4, DNAI2, DOCK9, DTNA, EEF2K, EGLN3, EIF5, ELOC, ERP27, FAM135B, FAM217B, FAM50B, FAM86B3P, FAS, FFAR3, FGA, FILIP1L,
FKTN, FLJ37201, FOXD2, FST, GALT, GBP1, GC, GLRB, GLRX3, GLYCTK-AS1, GPR137B, GPR52, GRAMD4, GRB14, GRM4, GSTM5, GSTT1, H2AC11, H3C10, HAGHL, HAND1, HIPK1-AS1, HMGB3, ICAM4, IRF2BPL,
ITPA, IVNS1ABP, KCNIP2, KIAA0232, KIF6, KIR2DL1, KLF12, KPNB1, KRT16, LAMB3, LAMB4, LATS2, LDB2, LINC00527, LINC01333, LOC100130175, LOC100287221, LOC100505728, LOC100505797, LOC652993, LOC728705, LRFN2, LRRC37A4P, LSM14A, LYN,
MASP2, MEG3, MGAT4A, MIR4435-2HG, MORN5, MREG, MRPL16, MYRIP, NAA30, NBPF3, NCAPG, NEK7, NMT1, NUDT15, NUDT16L1, NUF2, ONECUT2, OTOGL, OTUD7A, P2RY13, PABPC4L, PCMT1, PEG3-AS1, PER3P1, PEX11B,
PFDN4, PLCH1-AS1, PPP2R5E, PRG2, PRY, QPCT, R3HCC1, RACGAP1P1, RASA1, RASSF7, RC3H1, RDH11, RDM1, RHOT1, RILPL2, RNASEH1, RPL13A, RPL30, RPS15A, RRAGC, RSPH9, RTN1, RUFY1, RUNX3, SCN7A,
SDHAF1, SERINC5, SGK1, SH2D1A, SH3RF1, SLC13A1, SLC25A14, SMAD6, SMIM13, SNORA21, STXBP1, SUCLG2-DT, SUN5, SYN1, TCERG1, TDG, THAP10, TMED6, TMEM25, TMEM44-AS1, TOR1A, TPRG1L, TPTE, TRAF1, TTC32,
TUFT1, UGT2B4, UHRF1, UPF2, VMA21, VPS4A, VTA1, XYLT1, YARS1, ZBTB26, ZCCHC10, ZNF252P, ZNF417, ZNF614, ZNF680, ZNF827

Study: GDS2657
Link: http://www.ncbi.nlm.nih.gov/geo/query/acc.cgi?acc=GDS2657
